# BRD-K20416270

Organism: Homo sapiens
Source: Harmonizome dataset LINCS L1000 CMAP Chemical Perturbation Consensus Signatures
Set type: small molecule perturbation
Association: gene-small molecule associations by differential expression of gene following small molecule perturbation
Measurement: gene expression by L1000 assay

Increased expression (216):
CBLB, TCHH, GGPS1, IL15, CNPY3, PIGA, POPDC3, MKKS, PAPSS2, RAD17, SLC38A1, PMCH, BBX, FAM30A, PTPRG, ARSJ, AHR, FOXI1, KDM6B, C1orf105, DNAJB14, ROBO1, H2AP, CHAC1, CYB5R1,
VASH2, PSORS1C1, PCYOX1L, KCTD12, IFI44, C4BPB, ITPR2, ST6GALNAC5, SMPX, MSMO1, CDKN2A, F5, IL37, FAM3C, SMIM7, FGF12, SRD5A1, OSR2, SLC18A1, PPFIBP1, IFRD1, ACTL6A, NR4A1, RAB33B, TDO2,
TRIB3, NRIP1, NMNAT2, WASL, TBC1D8, PPP1R15A, NUPR1, ZNF79, CTH, IRF7, FKBP1A, NID1, ATG2B, TMEM184C, SARS1, HAPLN1, RAB8B, SELL, CHST15, NR4A2, DEGS1, INSL3, SLC4A1AP, ICOS, ITSN2,
CRNKL1, STK3, GSK3B, PRMT2IP, LAMP2, IL3, SGMS1, SPINK2, ATP2B1, EDIL3, CHD1, STAG2, CEMIP, CMKLR2, ABCA12, GID4, ANGEL2, TIMM44, CDC42EP3, HCFC2, MYH3, TCP11L1, CD55, GPC3, NOL3,
SC5D, GNPAT, SERPINB7, HS3ST3B1, ICAM2, IL7R, CDC14A, SOAT1, N4BP1, EPYC, DPP4, RBCK1, ACSS3, RORA, ATG101, HMBOX1, EDNRA, ATF4, ATP6V0A4, LCE2B, PCGF1, MMP1, FICD, BCL6, ZNF148,
RHBG, VTN, BTF3P11, NUDT15, BACH1, AZI2, ABI3BP, PTPN21, SKIC3, SLC12A8, CDK5RAP3, GNA15, PREPL, NGFR, BRAP, PRKCA, CLPB, TNFSF4, CCNA1, DOCK10, MTRR, IRF9, LILRP2, GALR1, HMGCS1,
PKIA, TXNL4B, NARS1, P3H1, ELOVL4, TRIM8, ASGR1, MAP3K13, SEZ6L2, LIPG, REEP1, IL2, THAP10, TRMT1, UFM1, SOCS3, FYN, FNDC3A, VNN2, SH2D3C, TNFAIP3, PTGFR, TNFRSF10B, LDHAL6B, DSC1,
IL4, CD44, FOSL2, DAP, SEC14L4, ERAP1, LIN37, IFITM2, IL36G, RRBP1, PCSK1, NHS, DDC, ARHGAP6, FDFT1, SUPT7L, KPTN, WARS1, ZDHHC8BP, P3H4, ESM1, PRKAA1, FLRT3, AADAC, SEL1L,
CD93, MED4, TM2D3, RDH11, FST, GLT8D1, ZNF432, PDGFA, USP27X, MEA1, TLR5, SULT1C2, MYO3A, CFP, DDX11, MYH8

Decreased expression (218):
MSRA ADGRA3 SLC13A3 ENOSF1 MTCH2 DENND2D NDUFS3 SLC5A2 PLTP CEBPD FOLR2 TEX10 HAO2 BAZ1B DHDDS CAPN3 ATP5MC3 KIR2DS4 ELANE NELFCD PLEKHJ1 DDX46 PTPRO SLC25A5 GALNT12
LGMN SLC22A6 SDHB CUL1 BMP8A SLC12A3 RNASE1 PSMD11 PRTN3 GJC2 LMNB2 AMFR GPR137 PTH1R B4GALT5 PGLYRP1 LITAF DHX35 FPR3 TDRD12 WEE1 GPR153 KLHL23 EIF4ENIF1 NIF3L1
SHMT1 FAM149A UQCRFS1 VDAC2 TXNL4A HOXA11 TAS2R13 HOXA4 ZER1 MCM4 CFLAR ESPL1 VTI1B MAPRE1 PHLDB1 DPY19L1P1 KANK2 PSMB5 DYRK4 NPHS2 DEFA4 SEPTIN11 PACSIN3 FGF1 ANP32A
TCERG1 AFG3L2 ASH1L RANBP1 GBA3 ZNF507 MIR124-1HG KIF18B CDKN1C NEIL3 MCM10 EDN2 KIFC3 PSMD14 RMND1 B4GALNT1 FCGRT OR3A3 CHAF1B PSMA7 PDLIM1 PTAFR DYNC1I2 GPD1 AQP7
CTDP1 RBFA AK4 ANXA3 AOC1 MVB12B BFAR NCAPH PDE3A MS4A3 REM1 ALOX15 MAP6D1 ALPG ALDH18A1 OLA1 PCDHGA9 TPX2 EPB41L1 WWC1 ACOT13 HDAC3 SLC7A10 ILK DHFR
MAIP1 SMO IDH2 KIF25 CA8 RHPN1-AS1 KRTAP5-8 DIDO1 ID1 ELK4 CDH3 IFNA17 PPP2R2D CNN2 SQOR TFDP1 MPO ZNF75D S100B GJA4 AQP2 KIR3DL1 CEACAM4 POLQ ARHGAP44
TRAPPC6A MOG YWHAH CLBA1 FAM20B USP14 NUP98 DPP6 CPM RPS8 AGK PAQR4 TCF25 SLCO2B1 CHD7 CREBZF FANCI DEF8 MYO16 CEP250 CTSS GAB1 UMOD ACSM5 WDR4
PSRC1 PSMD6 GPR20 ATP5F1A PSME3IP1 ATP1B1 TXN CCL18 MS4A4A NQO1 DSN1 GPHN SF3B5 STAT3 BUB1B GGT5 FARP1 TMEM143 ANXA11 FAM153A HMGN1 MRPL11 SLC25A24 ARHGEF17 GDF9
TREH WHR1 ADPRH RAD51C AAAS PHF10 GSTM4 DPY19L1 ZNF835 RBMX SLC29A1 PTPRN2 CDK20 GINS1 UCHL5 SLC10A2 LETM1 PAQR6
